# Various Tox Tumor-Infiltrating Over-Expressing GSE126973 3

Organism: Mus musculus
Source: Enrichr library RNAseq Automatic GEO Signatures Mouse
Set type: genes differentially expressed between conditions of a GEO RNA-seq study

Up-regulated or higher (250):
Srgap3, Ptger2, Ripply3, Maged2, Itga1, Gzmb, Myo1f, Eif4enif1, Tnfsf13b, Pacsin2, Zbtb32, Afmid, Nsmaf, Crmp1, Hip1r, Il10ra, Gm17764, Stk32c, Gzma, Plpp5, Gsto1, Il12rb1, Prr13, Ccr5, Nucb1,
Ldaf1, Insrr, Cdcp2, Il2rb, Vmp1, Pabpc4, Trabd, Ncald, Tmbim1, Adap1, Slc75a1, Xdh, Ubash3b, St6galnac3, Zbtb7b, Ciapin1, Cst7, Klre1, Ildr1, Htra3, Napsa, Bcl2a1b, Ube2l6, Perp, Lrrk1,
Bcl2l1, Adora2a, Heatr9, Osgin1, Syngr2, Mlkl, Ap5b1, Rgs3, Fgl2, Dusp6, Ugt1a6a, Zmynd10, Klrb1c, Akr1b8, Ccl3, Pias3, Csdc2, Plekhb2, Septin11, Pitpnm2, Lgals3, Irak2, S1pr2, Klrb1a, Osbpl3,
Bcl2a1d, Syngr3, Lat2, Tmprss6, Cd200r2, Cnih3, Ctla2b, Chsy1, Ppm1j, Ifng, Ugt1a10, Arap3, Cd7, Igsf5, Mapre2, Padi2, Adgre5, Prf1, Kndc1, Kif19a, Crat, Cd38, Tigit, Coro2a, Pik3ap1,
Gimap7, Cenpa, Lilrb4b, Pdcd1, Rasl12, Pvrig, Chst12, Tpi1, Ccl4, Adgrg1, Slc39a4, Grina, Ccl5, 2900026A02Rik, Slco4a1, Sytl3, Jdp2, Tnfrsf9, Litaf, Fasl, Klrk1, Adam8, Eml1, Cxcr3, Sec24d,
St14, Tmem25, Nkg7, Anxa2, Lax1, Cd244a, Plscr1, Tacc2, BC035947, Klra6, Glp1r, Efhd2, Ociad2, Kctd11, Dgkz, Cd101, Cd160, Casp7, Twsg1, Serpina3g, Grn, Pglyrp1, Cers4, Ctsb, Smpd5,
Plek, Gm4956, Cracdl, Ctla2a, Calca, Ikzf3, Bhlhe40, Atp8b2, Nmur1, Dapk2, Apobr, Fuca2, Ttc39b, Galns, Slamf7, Susd3, Rasgef1c, Bcl2l11, Ctsa, Hip1, Cish, Casp3, Smpdl3b, Ncf1, Sdcbp2,
Abcb9, Arhgef16, Ccrl2, Dcxr, F2rl2, Arl4d, Slc2a10, Tnfrsf1b, Tnfrsf1a, Calcb, Ctsw, Arl6ip1, Kcnk5, Baiap3, Vsig10l, Izumo1r, Zcchc18, Ehbp1l1, Rhoc, Sh3bp2, Spsb2, Cxcr6, Myo1c, Smim3, Klrh1,
Anxa4, Gpr162, Ppcdc, Vipr2, Insc, Tmem273, Nrgn, Srbd1, Spry1, Pctp, Tox, Gm10286, Tcirg1, Calhm2, Lpxn, Lilrb4a, Stard3nl, Mrc2, Septin4, Lyn, Plekhf1, Pdlim7, Carhsp1, Cd200r4, Themis2,
Slc52a3, Gabarapl1, Gsap, Chad, Sult2b1, Atcay, Nfil3, Itih5, Irag2, Acot7, Cmtm3, Id2, Abhd4, Mrgpre, S100a6, Rpa2, Entpd1, Slc37a2, Dtx3, Aifm2, Cfap126, Sh2d2a, Xcr1, Fcer1g, Acsbg1

Down-regulated or lower (250):
Ctsl, Dmbt1, Frmd8, Fas, Mpp1, Aven, Slc28a2b, Tgtp2, Cdkn2d, Irf7, Dntt, Oas3, Gm6189, Arl4c, Gata1, AI854703, Ube3d, Kif23, Ndrg2, Arl5c, Sqle, Eya2, Sidt1, Ptpra, Apex1,
Igsf23, Sorcs2, Tubb2b, Gpr18, Aadacl2fm2, Sema4a, Treml2, Oasl2, Teddm3, Lrrc23, Tnfaip8l1, Ifngr2, Tlr1, Slc16a5, Entpd5, Il7r, Acss2, Gm12185, Pomgnt2, H2-Pa, Scml4, Rcn3, Add3, Aqp3, Prrg1,
Fgf13, Rnf145, Slc17a9, Dipk1a, Espn, Fcgrt, Cd2, Nrros, Tnfrsf26, Patl2, Tnfrsf22, Ikbke, Pecam1, Rarg, Slamf6, Tnfrsf25, Flna, Gtf2i, Cripto, Mbp, Fam78a, Pcsk1, Ampd1, Trav14n-1, Rab3ip,
H2-T24, Dtx1, Btla, Ldlr, Art4, Rasa3, Ramp1, Bcl9l, Cpm, Rpsa-ps10, Cmah, Nrm, Cyth1, Oxr1, BC147527, Ntrk3, Sh3bp5, Xkrx, Slc43a2, Tnfaip8l2, Tspan9, Icam2, mt-Cytb, Cd81, RP23-41B18.5,
Ccr9, Stx2, Chst15, Als2cl, Tlr12, Map7, Slc6a19, Itgae, Sgk1, Cd8b1, Il4ra, Usp18, Igtp, Tuba1b, Tmem35a, Ldlrap1, Itga7, Tanc1, Adrb2, Fam169b, Kcnh3, AB124611, Id3, Rasgrp2, S1pr1,
Cimap3, Tuba4a, Hpcal1, Skp1, Tubb5, Kcnn4, St8sia1, Rflnb, Emb, Ssbp2, Bambi-ps1, Hid1, Tespa1, Itgb3, Tmeff1, Ms4a6b, Gm2a, Eng, Galnt10, Ccr4, Actn1, Mboat1, Trdc, Tubb2a, Cnr2,
Ifit3, Orai2, Mettl8, Tcf7, Ccr7, BC021614, Adgrg5, Acp5, Bzw2, Pdlim1, Dpp4, Stat1, Dgka, Nsg2, Ms4a4b, Cyp2s1, Cep57l1, H2-Oa, Tha1, Tagln2, Tubb3, Tgtp1, Jak1, Bach2, BC106179,
Lef1, St6gal1, Slfn1, Gpr183, Emilin1, Usp28, Oasl1, Tbxa2r, Socs3, Il17ra, Rara, Pik3ip1, Glt8d2, Arid5a, Tdrp, Ggt1, Dennd2d, Siah1a, Klhl6, Ripor2, Satb1, Sp100, Trav14d-1, Tet3, Wdr12,
Lypd6b, Sell, Ehd3, Gramd2b, Smap2, Afap1, Vangl2, Zscan10, Lipa, Trim30c, Cacna2d4, Glipr2, Npc2, Zp3r, Pdk1, Tgfbr3, Pxylp1, Ssh2, Cd28, Rgs10, Rgcc, Sit1, Tuba1a, Dap3, Adgrb2,
Qtrt1, Gabrr2, Scart2, Ly6c1, Psmg1, Cd6, Selenop, Sgk3, Spsb1, Tmem108, Kbtbd11, Lat, Txnip, Itgb7, Thada, G430095P16Rik, AI467606, Aff3, Ccnjl, Chrna9, Tmem50b, Reck, Fam240a, Ly6a, Art1

Study: GSE126973
